Organism: Homo sapiens
Source: Enrichr library L1000 Kinase and GPCR Perturbations
Set type: genes differentially expressed after knockdown, knockout, mutation or overexpression of the named gene
Resource: https://clue.io/

Up-regulated or higher (300):
PXN, STON1, CDK7, HTR7, MAP3K5, PDE1C, EMX1, SLC6A9, AFF2, ATN1, PPIA, MTMR14, NIPAL3, PMFBP1, DUSP9, SEPTIN2, TXNRD2, ZNF205-AS1, BTRC, OR7E156P, CTAGE1, ZCCHC14, RFX1, ZC3H3, CIRSR,
ELL, CPSF6, CEP131, CDY1, RREB1, ZNF350, TMEM161A, LIMA1, LINC00597, MED12, SOCS1, GPR85, MLNR, ASIC1, RABL6, PML, FAM149B1, PARP8, SENP7, ST3GAL2, RNF126, SLC30A1, HRH2, NRF1, R3HDM4,
COL11A1, SMR3B, FARS2, ST6GAL1, FMR1, GHSR, C1QL1, TSC22D3, BBS9, GDF11, SLC25A10, DNM2, INSL6, FFAR3, BMP10, GPR162, RASA2, IKZF5, LIN37, KCNK10, CBLB, SLC25A1, SLC9A2, SIM2, DOK3,
DCAF10, PCCA, ADARB2, HOXB5, OR12D3, ALOX15, OPRD1, MYCL, TEC, BLOC1S1, CYP2F1, SLC6A5, ZNF446, SH3BP4, TRIP11, AQP7, DCAF15, RGS12, RNF138, XPNPEP2, MFN1, KRT38, ATP7B, GFER, CXCR1,
ALPL, ATIC, KDM7A, SPACA1, CROCC, RPL18, ZMYM6, PCDHGA1, PURG, PPDPF, PRKD1, SSX3, USB1, FAM76A, NGDN, MAP2K7, SUV39H1, TPT1P8, FZD9, PRKG2, MED9, VPS35L, KCNB1, DMRT1, MTF2,
CYP11B2, RPS27, AGTR2, ZNF550, MR1, URB1, LYL1, IFNA21, CD4, RPS20, MAPKAPK2, NIPAL2, EPB41L4A, INTS1, UBE3B, KSR1, PPIG, TF, CD47, DNAJC4, KLHDC2, KLK13, PRRC2C, EBLN2, KLRC3,
POFUT2, FGF16, PDCD4, KIF25-AS1, ULBP2, PARVB, CCT6B, ADAM30, IAPP, CEP290, FAM13C, RUNX1, PTPN18, UBXN1, HRH4, GNL2, MAL, EIF3A, PIBF1, CACNA1G, FGF22, DOP1B, RETREG2, PIK3IP1, HTN1,
IL23A, DHRS7, KRT9, B9D2, HDLBP, GSTM2, ERG, NXPH4, JAK3, KLHL28, PRKAG2, THOC6, TRPV5, DIMT1, MAP3K10, SIGLEC8, CALM3, SPAG11A, ROBO3, KRT83, DNAJC15, BZW2, CELF3, PLPPR3, RPS2P45,
PDE7B, C3orf18, RRP9, CORO1C, MZF1, H4C6, AP4E1, GRIA4, SHOX, TUBB7P, PBRM1, CAVIN3, AGO4, GPATCH2L, FERRY3, MTMR10, HHEX, TAF9B, DEPDC5, LOC100129361, TCP11, TOGARAM1, KRT33B, HES1, H4C7,
TPR, STXBP5L, CDK9, ZNF140, EFHD2, ABHD14A, PNMA3, OR7A5, OPCML, ACAN, EI24, ZNF175, NGRN, PSMF1, YLPM1, MUC4, MUC8, LARS2, GJA9, KRT19P2, WIZ, XAB2, RING1, LOC441601, PPFIBP2,
BBOF1, OR1E1, TTC21B, UGDH, TTTY2, RPS23, PPIL6, POU2F1, FAM204A, WDR70, CTAG2, PAPPA, ALOXE3, LPIN1, GML, ZNF324B, GDE1, NEU3, ZKSCAN5, TONSL, CFHR5, HUS1, RBM41, CEP41, TUBB6,
SMARCC1, RPL39, PDCD2, CCT8L2, GPR137, H2BC9, SIGLEC7, GLP2R, XYLB, FXYD7, PAFAH2, DVL2, H2AC4, ENOX2, CPVL, FOXO3, FBXW10B, HMHB1, RALA, HS3ST3B1, EXO5, PON1, TRPC7, PLEKHA2, WWOX

Down-regulated or lower (300):
LRRC3, ARMCX4, ZWILCH, RBPJL, KIAA1661, UBE2V2, RABEP2, PCDHGA10, SPRYD7, SRSF10, FNBP1, IBA57, RPL3L, UTP18, GMPPB, IGHMBP2, APPBP2, PPP2CB, ASPHD1, ABHD17A, TAF7L, GNL3L, NOS3, PELO, STX11,
APOE, SNRPC, NECTIN1, GP6, NPC1, E2F1, EZH2, GLRB, GATA3, CHRNA5, CELA2A, POLR2B, FUBP1, PDS5B, DMC1, EIF4E, TRO, DLEU1, CFAP74, CCDC7, CIDEA, SEMA4A, RETREG3, RPL32, FCF1,
C12orf43, SLC10A3, KAT8, PIK3C3, NENF, TRAC, FXN, ZNF264, PHACTR1, CHD7, GSTT4, PRIM2, CYP2C19, EFCC1, FAM224A, CTDNEP1, OSM, LOC730227, RER1, SLC39A1, EN2, CNOT9, RB1CC1, PART1, DNTTIP2,
RPL41, PIP, DNAJB12, TUBBP5, PSMA1, MIA2, RFNG, NPPB, HACD3, BIRC2, COLEC10, KIF26B, FKBPL, PHTF1, NDUFB3, PIGA, PRX, EIF4G2, BICRAL, TSR2, RPS12, EPHA1, ACSL3, MEF2D, CYTL1,
PIK3R4, OPA1, GOSR2, UBE2N, RPS10, PDLIM5, SCYL3, MTO1, HNRNPH3, ARHGAP1, BAG1, CDKL2, AKAP4, CPNE7, UFSP2, POLA1, SEMA6B, STEEP1, ELK1, FSTL3, STOML1, SMPDL3B, SSR4, CMPK1, CHMP4A,
LBR, FBLN2, SMG6, NTRK3, LHFPL6, SRRM1, EFR3B, RPS18, KLK14, MORF4L1, PRSS53, PCNA, ZNF783, MITF, MOS, MGST3, AGER, CYP27A1, PPY2P, NDUFA3, KLHL22, CPS1-IT1, BCL2, RPS24, UBE2D3,
ATF5, SKA1, TMEM33, HKDC1, FAM66D, CALM1, RAB5IF, CETP, SSTR1, ALDH3A2, THRA, MRPL52, CFL1, NRAS, EIF2S3, MEG3, PTPRS, PGAM2, ECHDC3, MAP3K6, UBP1, RORB, KIF21B, CSRP1, CD36,
EPS15, KRT1, MTHFD2L, G3BP1, ALDOA, CRCP, RAB17, DLG2, ALG12, DPT, SECISBP2, HIRIP3, POPDC2, ATP6V0A4, PPP2R2D, UTP3, SPCS3, CAAP1, MBD4, PPP1R8, ANO2, CYP4F12, PRRG2, NOL8, DGCR8,
C11orf58, MYEF2, GPR37, TMEM242, FANCL, LOC157627, FAM89B, VSIG10, EGF, DLX6, MLL4, GLRA2, TSEN2, STAG2, GTF2E2, IGHA1, LOC51145, NLE1, PSIP1, RPS4X, SKP2, PSMD5, PDE11A, PSMD7, SKP1,
TALDO1, AP2A2, PALS2, KCNC3, RAD54B, REG1B, SYNDIG1, MKLN1, POR, PEAK1, POLR3G, DHX34, CACNA1A, SALL2, FUS, NDRG4, A2M, ASPA, GPR3, SLC22A17, YBX3, SLC25A22, SEPTIN11, ANKS1B, MRPS2,
CTRL, PDZK1, SMTN, CIDEC, WSB2, SNTB2, STX17, SNX15, GGA3, CATSPERB, HNRNPDL, SMYD3, DDR2, MTSS1, WDTC1, GNB1, DCLK1, CCDC87, SPDEF, AVP, MTSS2, PYGO1, ARHGAP26, ALG5, PUM3,
LINC00574, KANK3, IRS4, SLC2A8, ALPI, ASTN2, SLC35F2, GPR25, DENND2D, POLH, NDUFC2, MROH9, KRIT1, RAB1B, KIFBP, CYB561, LAMA1, PITPNB, PIH1D1, CDK20, FOXRED2, LSM3, RABEPK, EGFL7, KCTD17

Gene list: ULK1 knockdown 96h HT29
